# Amantadine-220 mg/kg in Water-Rat-Liver-1d

Organism: Rattus norvegicus
Source: Enrichr library DrugMatrix
Set type: genes differentially expressed in rat or human cells and tissues after a compound
Resource: https://ntp.niehs.nih.gov/drugmatrix/

Up-regulated or higher (314):
Slc2a5, Slc19a2, Khk, Cmbl, Cmc1, Ccs, Zfand6, Gpm6a, Mtarc2, Sds, Pdk1, Stard10, Txndc12, Hp, Pop5, Itpa, Lypla1, Trap1, Cdh1, Tmed7, Rnf139, Eif5b-ps1, Mrps35, Mrps30, C4bpb,
Akr1c14, Crem, Cltc, Uso1, Adhfe1, Aspg, Serpind1, C3, Me1, Fads2, Rpl39, Cops4, Auh, Coq3, Glod5, Hnrnpm, Dpyd, Hmgb1, Rab11a, Rnase4, Bkgd, Atp5mf, Rpl23, Trpm7, Slc22a18,
Ndfip1, Aldh6a1, Mrpl53, Timm10, Brox, Asgr2, Atp5f1c, Macroh2a1, Klc4, Spag9, Haao, RGD1565889, Ndufb8, Gch1, Rpsa, Pfkfb1, Pgcka1, Ubl3, Cyp2c6, Nptxr, Rpl35a, Ebpl, Aadac, Cyp3a23-3a1, Cd74,
Zfp354a, Vkorc1, Ppp1cb, RGD1561181, Azgp1, Cebpa, Gbe1, Eif2s1, Commd6, Rps17, Aox1, Tmem150a, Psmb7, Hnrnpk, Acly, Il6r, Ptcd3, Gckr, Gls2, Nupr1, Kat2b, Cfi, Hsd17b2, Mbl1, Mrpl9,
Rps3a, HIAT1, Abcb11, C4bpa, Spp2, Oaf, Psma2, C1qa, Abcb6, Sec23b, Chchd3, Luc7l2, Cyp2a2, Slc40a1, Gclm, Pcca, Maob, Herpud1, Churc1, Ciao2a, Sorbs1, Trappc13, Inhbe, Dstn, Sdhd,
Zfp36l2, Apoa1, Cdv3l1, Washc3, Srsf11, Mpc1, Ggh, Decr1, Atp5mc3, Orm1, Emc3, Fgf9, Lipc, Rpl29, Ugt2b15, Pdcd2, Fem1b, Mtarc1, Chpt1, Pnpt1, Tm9sf2, Fmo5, Dhtkd1, Acaa2, Mdh2,
Cox5a, Ctbs, Ankrd13c, Fth1, Acadm, Hif1a, Dgat2, Ca5a, RGD1564906, Eif5, Hadhb, Mtss1, C1qbp, Nudt4, Adora3, Serpina3m, Pklr, Pbld1, Calm2, Vtn, Acads, Cyp2e1, Hacl1, Rtcb, Popdc2,
Os9, Tbca, Ugp2, Eif2s2, Hdip1, Atp5po, Etfb, Baat, Ang, Gnpnat1, Dnaja2, Slc10a1, Pts, Krcc1, LOC679725, Chmp5, Cfap20, Retsat, Cd63, LOC690768, Slco2b1, Gdi2, Kdelr1, Foxa3, Sub1,
Rpl10, Ltap1, Cept1, Gamt, C2, Sult1e1, Akr1d1, Ece1, Sult1a1, Rpl12, Tpt1, Hrg, Pnp, Apoc1, Atp5mc1, Smim7, Kdelr2, Reep6, Usp3, Rps8, Asgr1, Zc3h15-ps3, Slc27a2, Tacr1, Mgat4b,
Rps7-ps20, Npm1, Wapl, Rbp1, Ak2, Sult2a1, RT1-Da, Serpina10, Larp4b, Tgoln2, Fbxw5, Hmga2, Ppcs, Amfr, Tmem256, Rps20, LOC120101643, Abca8a, Eif4a1, Ccl5, Ftcd, Scp2, Ndufa3, Cnn3, Comt,
Atp5f1a, Tmed9, Prodh2, Mrpl32, Fasn, Tspan12, Cxcl12, As3mt, Atp5mc2, Ndufa5, Ndufs2, Retreg1, Rps10, Uba2, Fetub, Uqcrc2, Jade1, Cyp2j3, Fahd2a, Plaat3, Cyp7a1, C5l1, Uqcrh, Cbfb, Rbm8a,
Psmb4, Slc2a2, Usp33, Hsd17b10, Alad, Cdo1, Fabp1, Bri3, Map4k3, Rps6, Dazap1, Psme1, Cyp3a18, Naxd, Ldha, Snrpel1, Rnf128, Wdr11, Nme2, Rps19, Erlin1, Timm8a1, Uox, Rida, Rps15,
Rpl32, Rsl1d1, Npc2, Pah, Ndufv2, Nop53, Urod, Pck1, Aadat, Ufsp2, Hexa, Tmed2, Gchfr, Nlgn2

Down-regulated or lower (286):
Abcc6 Abhd14b Abhd2 Abhd8 Abi1 Abtb2 Acadvl Acox2 Acp2 Acsl1 Acsl3 Acta2 Acy1 Adh1c Adi1 Adipor2 Adtrp Ahcy Ak3 Akr1a1 Akr7a3 Alas2 Alb Aldh3a2 Anapc11
Anapc2 Anapc5 Anp32a Apcs Apoa2 Apoa5 Apoe Arg1 Arhgap8 Asic3 Atp2b1 Bckdhb Bmal1 Bsg C13h1orf115 C18h18orf32 C1qb C9 Ca3 Carhsp1 Cavin3 Cbs Cdc42 Ceacam9 Cela1
CES5 Chkb Cideb Clic2 Clpx Clu Coa5 Cops9 Copz1 Cox19 Cpb2 Cpd Cpne3 Creg1 Creld2 Crym Csad Csde1 Cth Cxxc5 Cyb5a Cyp1a2 Cyp2c11 Cyp2c22 Cyp51
Dctpp1 Dcxr Ddc Ddx6 Depp1 Dexi Dhrs1 Dnajb9 Dnajc3 Dpys Dusp2 Echs1 Egfr Ei24 Emc10 Enpp2 Ephx1 Erp29 Esd Fabp7 Fbxo9 Fgb Fmo1 G0s2 G6pc1
Gabarap Gadd45a Gc Gck Gda Ghdc Gk Glul Glyatl2 Gnb1 Gnmt Gpha2 Grhpr Gsta2 Gstm1 Gsta3 Gstt3 H1f0 Hacd2 Hadh Hal Hao2 Helz2 Hmgn1 Hsd17b6 HSD3B
Hsd3b7 Hspa5 Hspa8 Hspb3 Ibsp Id3 Idi1 Immt Inpp5b Insig2 Ip6k1 Isca2 Itih3 Kank1 Katnbl1 Kcna2 Kynu Lage3 Lcat Ldhal1 Litaf Lman1 LOC100910973 LOC498277 LOC685548
Lrpap1 Lypla2 Lyve1 Magt1 Manf Mbd3 Mgat3 Mgst1 Micos10 Mif Mpp1 Mrfap1 Mrpl17 Mrps12 Mrps16 Mrps24 Mrps5 Mrps7 Msmo1 Mvk Ndufb10 Ndufb11 Ndufb5 Nfatc4 Nfe2l2
Nit1 Nr1h3 Nrep Nsdhl Oas1k Osgin1 Otc P4hb Pabir1 Pacc1 Pccb Pdia3 Pecr Peli1 Pemt Perp Pgap6 Pgk1 Phlda3 Pigr Pitpnb Plac8 Plau Plk2 Plpp3
Pmvk Pnrc1 Pon1 Ppp1r3c Prdx4 Prelid1 Prodh1 Prph Psma4 Psmb3 Psmd11 Psmd4 Pttg1ip Rai14 Rarres2 Rexo2 Rnf10 Rnf114 Rnf5 Rpl10a Rpl18 Rpl6 Rps11 Rrp7a S100a16
S100b Sc5d Sdhb Sec11c Secisbp2l Selenop Selenow Serp1 Serpina3c Serpina3n Serpini2 Shfl Shmt2 Sigmar1 Slc6a13 Slc7a12 Smim14 Snw1 Snx3 Sod1 Sparc Srd5a1 Srrm2 Ssna1 Ssr2
Stac3 Stat3 Stmn1 Suclg1 Sumo3 Swi5 Tagln2 Tbce Tcp1 Tln2 Tm4sf4 Tmem176a Tmem205 Tmem97 Tprg1l Trnt1 Tsc22d1 Ttn Tubb4b Txn1 Ube2b Ube2l6 Ubl4a Ubqln1 UGT1A6
Upb1 Urah Vamp4 Vdac2 Vps29 Vps51 Wbp1l Wbp2 Wfdc2 Znrf1
